Organism: Homo sapiens
Source: Enrichr library RNAseq Automatic GEO Signatures Human
Set type: genes differentially expressed between conditions of a GEO RNA-seq study

Up-regulated or higher (250):
CCL2 NBPF13P EFEMP1 BCAT1 PDE4B CFAP44 SUPT6H RNF144B ATP8A1 FZD6 CREB3L4 EDN1 KCNK5 IGFBP5 CYP4B1 REEP5 CREG1 FYB2 SH3TC2 PRMT6 PTPN14 ADI1 COL12A1 ABLIM3 SOWAHB
ZNF704 LIN7A GSTM3 PSD4 KCNK2 SLC24A3 MANSC1 TGFB2 PCDHGC3 ABCC5 H3C10 MAP2 NAALADL2 GTF3C6 TACC1 PEA15 ID1 FAM111A LDOC1 RBM3 DLK1 ERBB4 TXNIP HCAR1 NFIX
PLCB4 SEPTIN11 PWWP3B GTF2IRD2B SPANXA2 MB HIVEP3 BRPF3 H4C8 CYB5D2 PLXNA4 HMGN2 CCDC92 KCNJ8 AOPEP TRAM2 TUFT1 H1-0 PPT1 ESR1 PLXDC2 CHST15 SCIN H2BC21 AMOT
BCAR3 IGSF3 ATP7B RASGRF1 ABCD1 CRIM1 NCAM2 TSC22D1 FAM107B SLC38A1 ZBTB2 SH2D4A TCTA SMAD6 KRT86 ODAM SOCS2 PCDH10 WWC3 DHFR CLMN WEE1 RETREG1 TTC9 AP1S2
CGN RBMS1 TSPEAR COL9A2 ANGPT1 ZFX TSC22D3 B3GLCT ALDH7A1 FAM20C GRIK4 POLE3 FOXP2 ATF5 SIDT1 INHBB FAM110B GUCY1A2 RDH16 MMP16 DEGS1 KITLG KCNK12 SELENBP1 SYK
SIGLEC5 DNAH5 ENC1 EPHA4 SMYD2 NEK8 ADAMTS19 PARP3 AMOTL1 GPNMB SRGAP2 HMCN1 DLG2 AKAP6 AIF1L NCOA5 LINC00680 AFAP1L2 TMBIM4 SHROOM3 NAAA EPB41L4A GPRC5A ID2 EFNA1
VGLL1 GRAMD2B ADGRL2 PLPP3 FUS GTF2I ANTXR1 SAMD11 FBXO25 ZDHHC8BP ADAMTS9 GPC5 TENM3 RNF43 ARL4A FBP1 SPANXA1 LAMB1 INPP4B MALRD1 PLEKHS1 NMI TEX261 BMF PMVK
SAYSD1 CDH10 TNS3 TM4SF1 ANKRD34A UTRN GBA1 GLP1R DNAJC1 FAT1 HERC2P9 ACTRT3 LDLRAD4 MBNL3 SYNJ2 SHISA9 ZNF480 ACKR3 BLNK PLK2 S100A10 USP53 ZNF860 EFHD1 GOLIM4
SACK1B PGM5 IRS2 CACNA2D1 PARD3B FAM13B TP53I3 PARVA GBE1 TMEM150C ZMAT1 SOWAHA CITED2 GRPR GBA1LP NFKB1 MARVELD1 GUCY1A1 XK NCOA2 AR GHR SRSF3 LRRC37A4P POGLUT1
LIMA1 MT-CO1 FERMT1 ABCG1 BCAS1 COL4A3 ST7 H2BC18 GPR158 SEMA3C NDST1 THNSL1 NAT1 CHD3 DUXAP9 ALDH4A1 SMPDL3A FREM2 PDZD2 DRAM1 PPFIBP2 VTCN1 THEM4 MYRIP CYP2J2

Down-regulated or lower (250):
MICAL2, HDAC11, FGB, SVIL, EGR3, LOXL2, CLSTN3, PKIB, S100A7, MSLN, FGG, ONECUT2, ERRFI1, SUSD3, KCNH3, CYP1B1, VAT1, APOA1, FAM131A, MEX3A, DLG4, NTRK2, B4GALT1, IL27RA, BDKRB2,
CBR3, HSPA12A, ENO2, NUPR1, RET, RAB29, IDH1, THSD4, SEC24D, IGF2, ABAT, GREB1, TUBB3, CAPN2, TEX14, AMFR, STX3, MGP, PADI3, KCNQ5, ZNF516, C1orf226, TFF1, ADAMTSL5, NES,
GNAO1, BGN, AMIGO2, MEIS3, MED12L, NOS1AP, GPR153, GAB2, PYROXD2, FECH, CACNA1H, L1CAM, SOX4, CTSD, SDK2, PDZK1, ZCCHC24, DUSP4, IDS, CDKN1A, PFKFB4, FER1L4, KIAA1958, JPH2, ADA,
CYP1A1, KCTD6, PNPLA3, IRF2BP2, RP11-295K3.1, BAIAP2L1, ACSL1, MYEOV, PELI1, SMOX, RHOQ, PPP2R2C, RP11-443P15.2, IRF9, DDIT4, MLXIPL, ETS2, SEPTIN3, GLI1, PGPEP1, PPFIA4, BCL2L11, CCNJL, ST3GAL1, BNIP3,
ARFGAP3, ENDOD1, NQO1, SPATA13, ABCC3, AREG, AKR1C1, HIP1, TRIM16L, SLC7A5, SIAH2, PLXND1, STMN3, OSGIN1, SPMAP2, ALS2CL, ISG20, RNF24, GDF15, CA12, P4HA2, PDK1, PDLIM3, VLDLR, SCNN1A,
CYP4F11, HMOX1, CYTH3, CLMP, CCN5, S100A9, ITGA5, GPT2, LAMC1, SLC6A6, CTDSPL, MPP2, ALDOC, AKR1C3, GRIK3, PCED1B, IRS1, SH3BP5, PRSS23, PLEKHA4, ASS1, OLFM1, ACACB, KIF3C, CCND1,
TSKU, LONRF2, RAPGEFL1, SEMA6B, FADS3, FTH1, PADI2, CACNA1I, IGSF1, RUNX2, MXRA7, SLC6A12, DOK7, SLC43A1, INSIG1, CXXC5, SLC7A11, DDIT3, PHGDH, SRXN1, SPATS2L, UNC13A, SLC2A14, ADORA2A, EEIG2,
TUBB2B, UGT1A1, SMTNL2, PADI1, COL27A1, VEGFA, ELOVL2, DHRS2, SEMA3B, FSCN1, IL24, SEL1L3, RERG, TENT5C, TIAM1, LHFPL2, UGT1A6, S100A14, ASNS, PDIA4, RBM20, IGFBP4, NOL4L, TINCR, AMBP,
SERPINA3, MAT1A, MAP1B, TGFBR2, HPGD, SDC3, TRIM16, SYNPO, ACOX2, RHOBTB1, RGS16, PGR, IL6R, GLYATL2, KIF12, PPM1E, CLCF1, PCK2, SFXN3, BAIAP3, LCN2, PLCXD3, RASA4, GATA4, TRIM55,
UGDH, XBP1, HSPB8, PTP4A1, ST8SIA6, SLC39A6, ACADVL, C6orf141, MRC2, CELSR2, SHANK1, PPM1K, BMP7, KDM5B, GPSM1, KCNK6, SEMA4G, TIMP2, DAPK2, SLC3A2, AKR1C2, KIF21B, PRKCA, TMPRSS3, HOMER2

Gene set: Phenotypic Equilibrium Drives Tamoxifen GSE156454 1
Study: GSE156454
